Set: Arid1A Arid1B Loss Hct116 GSE101966 3
Species: Homo sapiens
Database: Enrichr library RNAseq Automatic GEO Signatures Human
Study: GSE101966
Set type: genes differentially expressed between conditions of a GEO RNA-seq study

Up-regulated or higher (250):
A1CF ABAT ABHD10 ADORA1 AJM1 AKAP12 ALAD ANXA10 AP1M1 APAF1 APC2 APLP1 APOL2 ARID5B ARL4C ARPC4 ASPHD1 ATP8B3 BEGAIN BMP4 C1QL1 C1QTNF8 CA11 CACNA1G CALM3
CAMK1 CASTOR1 CCDC71L CCDC74A CD99L2 CEND1 CHRNA9 CIBAR2 CLIC3 CNN2P4 COL17A1 CPOX CRIP2 CTB-50L17.10 CTXN1 CYP27B1 DDHD1 DDX60L DENND5B DIRAS3 DKK1 DLG4 DLK1 DLX2 EFR3B
EHD1 EHD2 ELMO1 EMP3 ENC1 EOMES EPB41L1 EPOP ERCC1 ETV1 FAM222A FAM32A FAM89B FBXO27 FERMT2 FGFR3 GABRP GALNT8 GAS2L1 GATA2 GLIPR1 GNAI1 GNE GPR15 GRIN2C
HAP1 HELZ2 HEXIM1 HHLA1 HLA-DRB1 HMOX1 HSPB1 ICAM5 ID2 ID3 IFI27 IFI6 IFIT1 IFITM1 IFITM2 IFITM3 IGF2 IGF2BP3 IGFBP6 IPO4 IRF7 ISG15 ITGA7 ITGB4 ITPRID2
KATNAL1 KCNAB2 KCNH3 KCNN4 KCTD7 KHSRPP1 KLHL15 KREMEN2 KRT10 KRT12 KRT20 KRTAP3-1 LPCAT1 LPCAT3 LTK MAP1A MAP3K12 MAST3 MBNL1 MDGA1 MEOX1 MFGE8 MIR1915HG MPP1 MSRB3
MSX1 MT1X MTAP MYBPH MYH15 MYL9 NDE1 NDRG3 NES NKD2 NOVA2 NR2F1 NR2F2 NR4A2 NR5A2 NRGN NTNG2 OAS3 OGG1 PABIR2 PALLD PAQR7 PBX1 PDCL3 PDK2
PEDS1 PEPD PFAS PITPNM1 PLEKHA4 PML PNKD PNPLA2 PPFIA4 PPME1 PPP2R5D PRAME PRDX6 PRKACB PRKG1 PRSS30P PSD PSMD2 RARG RBM19 REEP2 RFX5 RGS4 RIMS2 RNF128
RNF215 RP11-140L24.4 RP11-417L14.1 RRAS RRS1 RTEL1-TNFRSF6B RTL5 RTL8C S1PR5 SAMD1 SAMD11 SAMD9 SCGB3A2 SEC14L2 SECTM1 SEMA3C SFN SHFL SHH SIPA1 SKIDA1 SLC25A35 SLC27A3 SLC2A6 SLC43A2
SLC44A3-AS1 SLC45A1 SLC4A7 SMARCA1 SMG9 SPOCK3 SPRR1B SPRR2D SPRY4 SPTAN1 SSBP3 SSTR5 STAT1 STMN3 STN1 SYDE1 SYNGAP1 SYNM TANK TBC1D10A TBXA2R TENM3 TGFB2 TIMP1 TLN1
TMEM131 TMEM158 TMPO TMT1B TNFRSF6B TOP1 TRIM6 TSPYL2 TTLL7 TUBB3 TUBB4A TUBB8P1 UNC13A UPK3B USP11 UTRN VAMP1 WLS ZCCHC12 ZCCHC24 ZEB1 ZIC2 ZNF488 ZNF512 ZNF804A

Down-regulated or lower (249):
ABCA12, ABLIM3, ACSL5, ADAM19, ADAP1, ADGRG1, ADORA2B, AHR, AIG1, ALCAM, ANO1, ANXA3, AP1M2, AP1S3, APOBEC3G, ARAP2, ARFGEF3, ARHGAP26, ARHGAP42, ARID1B, ARRDC4, ASS1, ATP2C2, ATP8B1, ATP9A,
ATXN1, B3GNT3, B3GNT5, BCL2L1, BHLHE41, BICDL2, BSPRY, BTG1, CABLES1, CAMK1D, CAMK2D, CASK, CCDC9B, CCK, CCNB1IP1, CD109, CD22, CD24, CD44, CDC42EP3, CDH1, CDH3, CDK6, CDS1, CEMIP,
CEMIP2, CHML, CLDN4, CLDN7, CMTM7, COBL, COBLL1, COL12A1, COL13A1, CPE, CRYBG1, CUEDC1, CYP4F11, DENND1C, DRD1, DSC2, DSC3, DSG2, DUSP4, DUSP5, DYM, EEF1A1P12, EFNB2, EGFR, ELF3,
EMP1, EPAS1, EPCAM, EPS8, EREG, ERMP1, ESRP1, ETS2, F3, FAM107B, FGD6, FGF19, FIBCD1, FNBP1L, FOXQ1, FRAS1, FRMD5, GADD45A, GALNT3, GALNT7, GJB2, GJC1, GLIS3, GRHL2, GRIN2B,
GTPBP2, HDAC4, HKDC1, HOXB9, HS3ST1, IGFBP3, IL20RB, INAVA, INPP4B, ITGA3, JAG1, KIAA0040, KIAA1217, KIF21B, KLF9, KLK10, KLK6, KLK7, LAMB3, LAMC2, LHFPL2, LIMA1, LIPG, LMO4, LRAT,
LRATD2, LURAP1L, LYPD6B, LYRM1, MAL2, MALT1, MAML2, MAN1A1, MAP2, MAP7, MBNL2, MBP, MET, MIA, MICAL2, MKKS, MLPH, MTUS1, MYO10, MYO1B, MYO1D, MYO1E, NEDD4L, NFIL3, NHS,
NPC2, NR1D2, NRIP1, OR7E14P, OSBPL10, OSBPL3, PALM2AKAP2, PARVA, PATJ, PCDH1, PDE5A, PIK3AP1, PIK3R1, PKP2, PLAU, PLCB4, PLEKHA6, PLEKHA7, PLEKHG1, PLOD2, PMAIP1, POPDC3, PPA1, PPP1R14C, PPP1R15A,
PRAG1, PRSS8, PSD3, PTPRJ, RAB25, RAMP1, RASGRF1, RBP1, RGS3, RND3, RP11-96O20.4, RP4-742C19.12, RPS6KA2, RUNX2, S100A14, SATB1, SERINC2, SERPINA1, SERPINA5, SERPINB5, SERPINE2, SH3BP4, SH3KBP1, SHROOM3, SIPA1L2,
SLC1A3, SLC27A2, SLC35F3, SLC6A20, SLPI, SMARCA2, SMURF2, SNHG32, SNTB1, SPINT1, SPINT2, SPTBN2, STAMBPL1, STK39, SYBU, SYNE2, SYT1, TBC1D19, TBC1D3I, TBC1D4, TC2N, TCF12, TENT5B, TGFA, TINAGL1,
TJP2, TLE1, TMC4, TMEM200A, TNFRSF21, TNS4, TRIM16, TRIM2, TRIM8, TRNP1, TSC22D1, TSPAN18, TSPAN5, UNC13D, UPP1, VEGFA, VEZF1, WNT7B, ZBED2, ZBTB10, ZNF516, ZNF608, ZNF704, ZNF91
